# CPC013 NPC 24H-BRD-K68202742 (trichostatin a)-10.0

Organism: Homo sapiens
Source: Enrichr library LINCS L1000 Chem Pert
Set type: genes differentially expressed after treatment with a drug or compound
Resource: https://clue.io/

Up-regulated or higher (97):
- C1QA (complement C1q A chain)
- RFX1 (regulatory factor X1)
- MCOLN1 (mucolipin TRP cation channel 1)
- CCND2 (cyclin D2)
- SERPINB13 (serpin family B member 13)
- NHLRC2 (NHL repeat containing 2)
- PKLR (pyruvate kinase L/R)
- CD163 (CD163 molecule)
- CRIM1 (cysteine rich transmembrane BMP regulator 1)
- ARHGAP33 (Rho GTPase activating protein 33)
- EPS8L1 (EPS8 signaling adaptor L1)
- CYP51A1 (cytochrome P450 family 51 subfamily A member 1)
- CLSTN1 (calsyntenin 1)
- RASA1 (RAS p21 protein activator 1)
- NYX (nyctalopin)
- RFPL2 (ret finger protein like 2)
- FBXO24 (F-box protein 24)
- SLC5A6 (solute carrier family 5 member 6)
- CFH (complement factor H)
- TFCP2 (transcription factor CP2)
- AFF1 (ALF transcription elongation factor 1)
- DLGAP4 (DLG associated protein 4)
- NPEPL1 (aminopeptidase like 1)
- SLC14A2 (solute carrier family 14 member 2)
- EPHA3 (EPH receptor A3)
- ACAA2 (acetyl-CoA acyltransferase 2)
- MSX1 (msh homeobox 1)
- GNAQ (G protein subunit alpha q)
- NFIB (nuclear factor I B)
- STUM (stum, mechanosensory transduction mediator homolog)
- ZNF586 (zinc finger protein 586)
- DMWD (DM1 locus, WD repeat containing)
- CDYL (chromodomain Y like)
- GSTA4 (glutathione S-transferase alpha 4)
- BZW1 (basic leucine zipper and W2 domains 1)
- KCNF1 (potassium voltage-gated channel modifier subfamily F member 1)
- RETREG2 (reticulophagy regulator family member 2)
- LAP3 (leucine aminopeptidase 3)
- REEP4 (receptor accessory protein 4)
- FOXO4 (forkhead box O4)
- GAPDH (glyceraldehyde-3-phosphate dehydrogenase)
- SRCAP (Snf2 related CREBBP activator protein)
- ADAP1 (ArfGAP with dual PH domains 1)
- EHMT1 (euchromatic histone lysine methyltransferase 1)
- ADCYAP1 (adenylate cyclase activating polypeptide 1)
- CHMP6 (charged multivesicular body protein 6)
- GOLGA1 (golgin A1)
- VCAM1 (vascular cell adhesion molecule 1)
- CREG1 (cellular repressor of E1A stimulated genes 1)
- AKR1C2 (aldo-keto reductase family 1 member C2)
- ARFGAP1 (ARF GTPase activating protein 1)
- TCP10L3 (t-complex 10 like 3 (pseudogene))
- COPZ1 (coat protein complex I subunit zeta 1)
- WSB2 (WD repeat and SOCS box containing 2)
- SOS2 (SOS Ras/Rho guanine nucleotide exchange factor 2)
- CDKN2A (cyclin dependent kinase inhibitor 2A)
- PRNP (prion protein (Kanno blood group))
- TOR1A (torsin family 1 member A)
- NPAS1 (neuronal PAS domain protein 1)
- KCTD14 (potassium channel tetramerization domain containing 14)
- NCK1 (NCK adaptor protein 1)
- DPM2 (dolichyl-phosphate mannosyltransferase subunit 2, regulatory)
- FBLN2 (fibulin 2)
- RPA1 (replication protein A1)
- CCT6A (chaperonin containing TCP1 subunit 6A)
- PRX (periaxin)
- SRC (SRC proto-oncogene, non-receptor tyrosine kinase)
- WNT7A (Wnt family member 7A)
- KCNH4 (potassium voltage-gated channel subfamily H member 4)
- BHMT2 (betaine--homocysteine S-methyltransferase 2)
- NPY (neuropeptide Y)
- AAGAB (alpha and gamma adaptin binding protein)
- DR1 (down-regulator of transcription 1)
- AKAP9 (A-kinase anchoring protein 9)
- NPHS1 (NPHS1 adhesion molecule, nephrin)
- ALDH3A1 (aldehyde dehydrogenase 3 family member A1)
- NPRL3 (NPR3 like, GATOR1 complex subunit)
- CREBL2 (cAMP responsive element binding protein like 2)
- C1QB (complement C1q B chain)
- CACNB2 (calcium voltage-gated channel auxiliary subunit beta 2)
- MINDY1 (MINDY lysine 48 deubiquitinase 1)
- CCKBR (cholecystokinin B receptor)
- RREB1 (ras responsive element binding protein 1)
- DECR2 (2,4-dienoyl-CoA reductase 2)
- PDE4A (phosphodiesterase 4A)
- ALPI (alkaline phosphatase, intestinal)
- ATP6V0E1 (ATPase H+ transporting V0 subunit e1)
- AP1M2 (adaptor related protein complex 1 subunit mu 2)
- IKZF1 (IKAROS family zinc finger 1)
- ADAM17 (ADAM metallopeptidase domain 17)
- TAF9B (TATA-box binding protein associated factor 9b)
- EDA2R (ectodysplasin A2 receptor)
- C9ORF38
- IGHM (immunoglobulin heavy constant mu)
- SPINK2 (serine peptidase inhibitor Kazal type 2)
- ARL4C (ARF like GTPase 4C)
- PAGR1 (PAXIP1 associated glutamate rich protein 1)

Down-regulated or lower (149):
AARSD1, AASDHPPT, ABCE1, ABI2, ACSL5, ACTR5, ACYP2, ADAM28, ADCY2, ADGRE5, AGER, AIMP2, AJAP1, AKT1, ALX3, ANG, APOBEC3G, APRT, ARHGAP32, ARHGAP33, ARMH3, ASPH, ATP2A3, ATP2B3, ATP8B2,
BAHD1, BHLHE40, BLCAP, BRF2, C6orf47, CA4, CACNA1C, CACYBP, CADM4, CALB2, CALCA, CALM1, CALY, CASP3, CAV1, CBX8, CCDC170, CCN2, CCNP, CCNT2, CD207, CD27, CD320, CDC25B, CDC42BPA,
CDHR1, CDKN2D, CEP83, CHRNA4, CILP, CLEC7A, CNOT6, CNPY2, COBLL1, COL10A1, COL11A1, COL16A1, CPLANE1, CREB1, CREBBP, CRIPT, CRISP3, CRK, CRYBB2P1, CSGALNACT2, CYP1A1, CYP2A6, DBP, DCAF8, DDX43,
DIAPH1, DICER1, DMC1, DNAJC9, DTNB, DYRK1B, EAF2, ECPAS, EEA1, EFCAB11, EIF1AX, EIF5A, EPAS1, ERLIN1, ESYT1, ETAA1, ETHE1, EXTL1, FAM120C, FAM162A, FAM163A, FAM222B, FBLN1, FGFR2, FOXD2,
FRMPD4, GABRR2, GAPDH, GFPT1, GK2, GYG2, HAX1, HBB, HDAC6, HMG20B, ID4, IDH2, IER3IP1, IGF1R, IGF2R, ILK, KCNA6, KHDC4, KIAA0319L, KIF1C, KIF20B, KIFBP, KNL1, LINC00588, MEST,
METRN, MSH6, MTFR1, NPR2, NR2F6, NTRK2, PIGB, POP4, PPID, PPP1R13B, PPP2R5D, RPL39L, SEC22B, SENP6, SGF29, SNCA, SRC, STAMBP, TIMP3, TMCO1, TOP2A, UBE3B, VCL, YME1L1
